Organism: Homo sapiens
Source: ChEA3 benchmark signatures
Content: genes that go down after a single transcription factor is knocked out, knocked down or overexpressed (GEO study)

Genes (291):
ABCG2, ACSL3, ACTB, ACTBP9, ACTG1, ACTN1, ADAM12, ADAMTSL4, AHNAK, ALDOA, ANP32B, ANXA2, ANXA2P2, ANXA5, AP2S1, AP3S1, AQP3, ARHGAP18, ARHGAP9, ARHGDIB, ARL6IP5, ARPC2, ARRDC4, ASAP1, ATG9A,
ATP1B1, ATP5F1A, BCL6, BLCAP, BLNK, BLOC1S6, BLTP2, BNIP3L, BZW2, C1QA, C1QC, CALM1, CALM2, CAP1, CAPN2, CAPNS1, CAT, CCDC92, CCL18, CCNH, CCNI, CCR1, CCR5, CD1A, CD1B,
CD1C, CD1E, CD36, CD74, CD99, CDK2AP1, CEBPA, CERK, CFL1, CH25H, CHCHD10, CHCHD7, CISH, CLEC10A, CLEC4A, CLEC7A, CLIC2, CLIC4, CLSTN1, COTL1, COX5B, COX7C, COXFA4, CPVL, CRYBG1,
CS, CSF1R, CSF2RB, CSK, CST3, CXXC5, CYP1B1, DAP, DCANP1, DECR1, DEK, DHCR24, DHRS11, DHRS2, DNAJA1, DOK2, DPYSL2, DYNLL1, EGLN3, EGR2, EMB, EMP3, ENO1, F13A1, FABP4,
FCER1A, FGL2, FHOD1, FKBP5, FLNA, FLOT2, FNIP2, FOXQ1, FPR3, FZD2, G6PD, GAPDH, GCA, GDI2, GGTA1P, GLIPR2, GLRX, GNAI2, GOLGA8A, GOLGA8B, GPAT3, GPD1L, GPI, GPX3, GSN,
GSTT1, HCAR3, HCK, HCLS1, HK1, HLA-DPA1, HLA-DQB1, HLA-DRA, HLA-DRB1, HLA-DRB5, HLX, HNRNPA1, HOMER2, HPS5, HSPA8, HYCC1, ICAM3, IFI16, IGFLR1, IL1R1, IL1R2, IL1RAP, IL2RG, IQGAP1, IRF2BPL,
ITGAM, JUP, KLF4, KTN1, LCP1, LDHA, LGALS1, LGALS3, LMO2, LSP1, LUZP6, LY6E, MAN1C1, MAN2B1, MGST1, MIF, MMP12, MNDA, MRC1, MS4A6A, MT-CO2, MT-ND3, MTHFD1, MXI1, MYH9,
MYL6, MYO18A, NAAA, NAGA, NAGPA, NCF2, NDRG2, NDUFA1, NDUFA12, NDUFS6, NDUFV2, NIBAN1, NIBAN2, NPR1, OS9, PABPC1, PALD1, PEA15, PEPD, PFKP, PGAM1, PIK3AP1, PKD1P1, PKIB, PKM,
PLEKHO2, PLXNB2, PNPLA6, PON2, PPIA, PPP1CC, PPP1R18, PPT1, PRCP, PRPS1, PSTPIP2, PTGER4, PTPRO, PTTG1IP, PYCARD, QPCT, QPRT, RAB13, RAB31, RAB33A, RAB7A, RAMP1, RAP1B, RBPJ, RBX1,
REEP5, RGS19, RHOG, RNASE1, RNASE6, RNH1, ROGDI, RPL8, RPS13, RRP1B, RXRA, S100A10, S100A11, S100A4, S100A6, SASH3, SDC2, SELPLG, SERTAD1, SH3BGRL3, SIDT2, SLC27A3, SLC2A14, SLC2A3, SLC38A2,
SLC39A10, SLC7A11, SOD1, SPI1, SQOR, STARD7, STAT6, STK24, SYNGR2, SYTL1, TACSTD2, TGFBI, TLE5, TMEM243, TNFAIP8, TNFRSF11A, TPI1, TRIM28, TSPO, TTC9C, TUBA1A, TUBA1B, TUBA1C, TUBA4A, TUBB4B,
TUBB6, TXNIP, UBL3, UQCRC1, UQCRFS1, UQCRH, VAMP3, VASP, VCL, VIM, WDFY4, WFDC21P, YBX1, YWHAB, ZNF217, ZYX

Experiment: RARA ACTIVATION HUMAN GSE5679 CREEDSID GENE 2385 DOWN
